CPC018 HEPG2 6H-quercetin-10.0
Homo sapiens, Enrichr library LINCS L1000 Chem Pert

Set type: genes differentially expressed after treatment with a drug or compound
Resource: https://clue.io/

Up-regulated or higher (84):
AAK1 ABCA4 ACAA2 AKAP13 ALDH3A2 ALG12 ALOX5AP ANKRD12 APBA1 ARHGAP19 ARID1A ARIH1 ASAP2 ATP2B1 AURKA BLOC1S1 BMP10 C1orf35 CALD1 CASKIN2 CCHCR1 CCL5 CDC14A CDC42EP4 CEP72
CLDN15 COLGALT2 COMMD8 COPZ1 CPN2 CREB1 CYLD CYP51A1 DBI DCAF8 DENR DMWD DNAI2 DNAJC24 EHMT1 EIF5A EPOR ERAP1 ERG FBXO11 FBXO9 FOSL1 FOXG1 FUBP1 GGCX
GUF1 H2BC8 HTR5A IGFBP1 JPT2 KAT8 KAZALD1 KBTBD11 KIF5C MVB12B NPAS1 NR4A2 NRXN2 PHGDH PPFIBP2 PPP6R1 PRDM16 PRPF18 PRPF40A PTMA PUS7L REX1BD SH3BP5 SLC14A2 SLC5A6
STX1A TALDO1 TANC2 TAOK2 ULK2 USP6NL ZNF787 ZNF79 ZNHIT3

Down-regulated or lower (33):
- FAM120A (family with sequence similarity 120 member A)
- RPIA (ribose 5-phosphate isomerase A)
- LSR (lipolysis stimulated lipoprotein receptor)
- ICAM3 (intercellular adhesion molecule 3)
- IGF2R (insulin like growth factor 2 receptor)
- SMYD3 (SET and MYND domain containing 3)
- PPIG (peptidylprolyl isomerase G)
- NUP93 (nucleoporin 93)
- BCAT2 (branched chain amino acid transaminase 2)
- ATXN2L (ataxin 2 like)
- IL1R1 (interleukin 1 receptor type 1)
- ELAVL1 (ELAV like RNA binding protein 1)
- MELK (maternal embryonic leucine zipper kinase)
- ATP6V1D (ATPase H+ transporting V1 subunit D)
- DSG2 (desmoglein 2)
- DNAJB6 (DnaJ heat shock protein family (Hsp40) member B6)
- ARMH3 (armadillo like helical domain containing 3)
- TFDP1 (transcription factor Dp-1)
- ITGA2 (integrin subunit alpha 2)
- ADSS2 (adenylosuccinate synthase 2)
- ABCC6 (ATP binding cassette subfamily C member 6)
- UFM1 (ubiquitin fold modifier 1)
- DNPH1 (2'-deoxynucleoside 5'-phosphate N-hydrolase 1)
- ABCC8 (ATP binding cassette subfamily C member 8)
- CIAO3 (cytosolic iron-sulfur assembly component 3)
- STAT5B (signal transducer and activator of transcription 5B)
- IGHM (immunoglobulin heavy constant mu)
- CPSF7 (cleavage and polyadenylation specific factor 7)
- GNAS (GNAS complex locus)
- OXCT1 (3-oxoacid CoA-transferase 1)
- ACOX1 (acyl-CoA oxidase 1)
- STUB1 (STIP1 homology and U-box containing protein 1)
- HSPH1 (heat shock protein family H (Hsp110) member 1)
